Organism: Mus musculus
Source: KnockTF
Method: differential expression after knockdown or knockout of a transcription factor or cofactor; direction is not given

Most changed genes, in the source's order (500):
Gm11351, Galr1, Sox1, Prss56, Zpld1, Slc36a2, Pou3f3, Smco3, Myh4, Prkg2, Mir541, Fam178b, Wdr17, Klk6, Gm12530, 1700023C21Rik, Dlx6, Krt26, Serpinb11, 5930438M14Rik, Krt82, Hepacam, 1700012B07Rik, Krtap13-1, Mfsd2a,
Klk9, Ndp, E330034G19Rik, 2310002F09Rik, Foxq1, Gabrp, Dmrt1, Pvalb, Lin28a, 4930452A19Rik, C730036E19Rik, Mepe, Cd3d, Klk10, Lrtm2, Gm6329, Sohlh2, Gpr37, Ddn, BC049715, Sel1l2, Krtap3-3, Dsg4, Mybph, Npy,
Cd3e, Nrg1, Slc6a1, Gzma, Gm20754, Ltk, Patl2, Pnma3, Sis, Gm829, Gbp10, Chrna10, Casr, Svip, Fads6, Tnfrsf19, Aqp4, Prss41, Vax1, Chrna9, Ninj2, Ocstamp, Dhrs2, Grm7, 4930483K19Rik,
Kcnk10, Ttc22, Azgp1, Tacr1, Nme9, Mir412, Gm15328, Ankrd22, Klk8, Zfp459, Pianp, Fcgbpl1, Myoz3, Ano5, Ehf, Agmat, 9130230L23Rik, Krtap9-21, Fa2h, Syna, Calcr, Tmem229a, Mstn, Vat1l, Mir26b,
Fermt1, Glod5, Cngb3, Tmprss11f, 4930519F09Rik, Tex29, Gm6213, Gm17746, Gmnc, Tcp10a, Marveld3, Grik3, Aldh3a1, Lamp5, Actc1dt, 5330434G04Rik, Slc6a15, Mir453, Kcnk1, Btbd16, Tnfsf11, Ccdc83, A330049N07Rik, Gm4792, Tmem179,
Nfasc, Gldn, Lss, Bdh1, Il23a, F830016B08Rik, Krt31, Cxcl14, Fgf4, Fibcd1, Edn2, Adam28, Ankk1, Krt74, Tm4sf19, Kcng3, Ntmt2, Tuba8, H2-DMb1, Lrrc7, Sncg, Tmem202, Atp6v0d2, Wnt9b, Elovl7,
Oprk1, 2410003L11Rik, Lrrc30, Mme, Mir1a-1, Arnt2, Mpz, Krt23, AI197445, Tnr, Ncmap, D630023F18Rik, 3110099E03Rik, Defb23, Defb22, Defb28, 4930509J09Rik, Fga, 4933407E24Rik, Pramel1, 2010109A12Rik, Misfadt, Trim30e-ps1, D030045P18Rik, Ppifos,
Grin2c, C1ql4, Cpn2, Foxd4, 2310002L09Rik, E130215H24Rik, Actc1, Lsmem1, Sucnr1, Mobp, Neu2, Kctd4, Gm5091, Chdh, Fam107a, Gdnf, Ky, 9330175M20Rik, Birc7, Cldn23, Sgcz, Dscaml1, Myo5c, Dll3, Phkg1,
Dlx5, Tgfa, Elovl6, Hbq1a, A930003A15Rik, A930009A15Rik, Pla2g2e, Nkx2-2, Cdh20, Tfap2c, Mir338, Prss16, Slc26a7, Them5, Mybpc2, Serpinb6b, Asb11, Btbd17, C1rb, Slc17a7, Samd7, Art4, Piwil1, Scgb1a1, Drc11,
Ren1, Adcy10, Prom2, 4930467D21Rik, 4933427D06Rik, Lypd5, 4933406J10Rik, Slc5a10, Gdf7, Rad51ap2, Mov10l1, Tprg1, Uts2b, C030013G03Rik, Spink5, Il1rapl1, Lrrc38, Thrsp, Ccdc42, 2310069B03Rik, Ampd1, Nmrk2, Ugt8a, Thsd7b, Gm3696,
Tmem233, Rpl3l, Rasgef1a, Smco1, Cd5l, Pmp22, Nup62cl, Tmem72, Calb1, Mmp9, Bicd1, Uts2r, Ripply1, Plcd4, Gjc3, Gpr37l1, Nr1h5, Frmd3, Edar, En2, Hspb3, Panx3, Cldn11, Mir665, Krt83,
Lctl, Gjb1, Sec14l5, 9530059O14Rik, Actn3, Rp1, Sema4g, Cyp39a1, Ctla4, Gm13315, Sp9, Otor, Alx3, Ccl21b, Ccl21e, 9530080O11Rik, Bmp8a, Pla2g5, Shh, Sowahb, Tac1, Il5ra, Cabp5, 1810008I18Rik, Dmbt1,
Mir210, Gm20139, Triml1, Cbln1, Prss46, D630024D03Rik, Atp6ap1l, Dmgdh, Serpina10, Krt81, Krt72, Krt78, Igsf5, Pcdhga10, Ckm, Casq1, Trim55, Capn3, Tll2, Shroom1, Iqsec3, Cd9, Grem2, A930016O22Rik, Ddo,
Acat2, Dclk3, Cpa4, Ostn, Ndst4, S100a2, Ibsp, Ccl5, Ucn2, Slc8a3, Dppa3, Krt86, Sh3bgr, Cldn19, S100b, Cimap1c, C1ql2, Idi1, Celsr2, Vsig8, Dhrs9, D630039A03Rik, Cntnap2, Cnp, Rnf207,
Fndc3c1, Celsr3, Dhrs7c, Tmod4, Krt8, Fsd2, Dpp10, Asb12, Spint1, Sctr, Nkain2, Myh14, 4933433H22Rik, Emp2, Chodl, Pld5, Rasal1, Klra17, Doc2a, Rgr, Slc36a3, Tac4, A530065N20Rik, 1700006H21Rik, Aldoart2,
Tuba4a, Mylpf, Krt33a, Mob3b, Rasef, Kif19a, 2310040G24Rik, Ppp1r3a, Myog, Trp63, Hrc, Fdps, D430041D05Rik, Htr1b, 6430571L13Rik, Tmem52, Ptpn5, Ciroz, Tnni2, Tnnt3, Rbfox1, Eno3, Gbx2, Gbx1, Nat3,
BC018473, Trdn, Myoz1, Asb10, Ppp1r27, Prx, Gdpd4, Lingo3, Unc5d, Secisbp2l, Mkx, Prima1, Shc4, Sh2d2a, Cftr, Kbtbd12, AI463170, Myf6, Cst7, Nsdhl, Sirpb1b, Aire, Stx19, Mbp, Atp2b3,
Bglap2, Tnnc2, Pkhd1, Hsf2bp, Esrp1, Dmp1, Ano2, Atp1b4, Drp2, Mmp13, Acat3, Itgb6, Rasal2, Hmgcs1, Ppp1r36, Mtcl3, Arpp21, Ppp1r16b, Pax3, Cyct, Slc5a12, Gjd2os, Syndig1, Bpifb4, 9430021M05Rik,
Hnf4a, Gpr50, Tex11, Sptssb, Reg4, Cimap3, 9830132P13Rik, Gm12409, Nr0b2, Mir574, Smr3a, Tmem139, Aicda, Klrb1-ps1, Klrc1, Cyp2g1, Ldhc, Dbx1, AI314278, Gpr139, Rsph4a, 5730435O14Rik, Irx6, Dnaaf1, Mir1967,
Mcpt1, Gzme, Serpine3, Gulo, Acrv1, Grm2, Eomes, Sun3, Alox12b, Alox12e, Slc13a2, Hnf1b, Krt34, G6pc1, Slc17a1, Slc25a48, Gm20554, 2810049E08Rik, Mir329, Mir369, Capsl, 4930483J18Rik, Sidt1, Krtap19-5, Krtap6-5

Perturbed factor: Actl6a (DataSet_11_314)
